Gene list: PLCG2
Species: Homo sapiens
Database: Harmonizome dataset LINCS L1000 CMAP CRISPR Knockout Consensus Signatures
Description: phospholipase C, gamma 2 (phosphatidylinositol-specific). The protein encoded by this gene is a transmembrane signaling enzyme that catalyzes the conversion of 1-phosphatidyl-1D-myo-inositol 4,5-bisphosphate to 1D-myo-inositol 1,4,5-trisphosphate (IP3) and diacylglycerol (DAG) using calcium as a cofactor. IP3 and DAG are second messenger molecules important for transmitting signals from growth factor receptors and immune system receptors across the cell membrane. Mutations in this gene have been found in autoinflammation, antibody deficiency, and immune dysregulation syndrome and familial cold autoinflammatory syndrome 3. [provided by RefSeq, Mar 2014] (NCBI Entrez Gene Database, 5336)
Link: https://ncbi.nlm.nih.gov/gene/5336
Set type: gene perturbation
Association: gene-gene associations by differential expression of gene A following perturbation of gene B
Measurement: gene expression by L1000 assay

Increased expression (250):
IMPA2, PRDX2, FGFR3, SUB1, RTN2, CXCL14, SELENOP, TNNT1, LIMCH1, PDLIM3, MBL2, OLFM4, LGALS13, DNAJA3, ZBTB18, ANP32E, GAS1, FASN, LMNB2, ANXA6, COL3A1, GNA11, CRLF1, TMSB15A, TFF3,
TSPAN12, TIMM22, HMG20B, P4HB, SLC6A8, PDZK1, ANKRD10, ABHD17A, KIF20A, MTA1, SDC2, AGR2, PTP4A2, MAP7, CDC20, FOXF1, CHKB, LIG1, SRC, ENPP2, METRN, CA2, LGR5, MCM2, PKM,
SLIT2, NR2F1, CCNF, RPS4Y1, PBX1, TCN1, ATP5F1D, SREBF1, BIRC5, NES, DES, MCM5, NUSAP1, SLC2A4RG, ABCA2, NTS, PTCH1, PCNA, IDH2, TLCD3A, ACTC1, TFPI, RAPSN, ECHDC2, DGKZ,
RGS5, CCND1, KANK2, OLFM1, TNC, DLGAP5, SLC3A1, PTPRD, PLOD2, FSTL1, PLAT, ELANE, LTBP2, MCM6, UGCG, PCLAF, TLE2, GATM, NANOG, TOX3, LOXL1, HOXC6, NT5DC2, TMEM38B, HMGN5,
PLA2G2A, PRKDC, DUT, MFHAS1, PRC1, LRIG1, HNRNPA3, CTSG, AOC1, SLC37A4, MYBL2, IPO5, MAPT, PSRC1, NUCKS1, COL6A2, KLHDC3, SKIC2, PITX1, HDAC6, PTP4A3, HNRNPL, CFD, COL5A1, BCAT2,
TFF1, AZU1, PMP22, MS4A3, DCXR, KCND3, DNMT1, PRRC2A, SLC25A11, GRIA2, CDCA4, CTBP1, FLNC, PAXIP1, PIH1D1, RNASE1, NDUFS7, LONP1, LBR, TOP2A, RAC3, TTC38, NUP107, CPSF1, CDKN1C,
HMGB2, AKR7A2, GALNT11, HMGB1, LMNB1, ABCB6, WDR7, HADHA, EML3, PDGFRL, THOP1, ICMT, GTSE1, CDC42EP4, DNASE1L3, BCL2, DAPK1, H1-10, GAMT, HMGB3, FOXM1, NELFB, SNRNP70, FEN1, B3GNT1,
KHK, RAD23A, KLHL23, MMP12, ECI1, CD320, CYC1, CGA, DHFR, ELP1, SLC16A3, BIN1, GPAA1, NSMF, SLC29A1, CPVL, TMEM47, RTL8C, ALDOA, GLO1, AURKA, PCK1, SDF4, SEMA4C, OBSL1,
NCAPG2, GRB14, MACROD1, CNOT7, CENPBD2P, GINS1, DDX46, MSX1, DIRAS3, ISL1, CIT, NUP85, MLEC, SIVA1, ACKR3, RCAN2, APLP1, ENO2, TK1, EFNB2, DNMT3B, SHOX2, NHERF1, PLN, NINJ2,
PEG3, GPS1, SNRPA, KAZN, RABL6, FUS, PAFAH1B3, PLD3, TARDBP, SELENOW, TUBB4B, CNTNAP2, MRPL12, NAA15, AGAP1, LGR4, VARS1, TCFL5, INTS1, AGPAT2, PLPP3, MYL1, CDKN2C, TMEM109, SLC4A4

Decreased expression (248):
HSPA1A, CDKN1A, IFI27, ANXA1, TM4SF1, HMGCS1, GPRC5A, CEMIP, KRT14, ISG20, MX1, IER5, PEG10, H2AC6, MYO1B, RGCC, TP53I3, LEF1, IFI44, CYP4B1, ATF3, GPNMB, ISG15, CCN2, H2BC5,
INHBA, HSPA6, CSTA, NEDD9, UBE2L6, LAMP3, SP100, ALCAM, IFIT1, TRIM22, EMP1, MT1X, TIPARP, RELB, LY96, INPP4B, KRT15, CXCL8, TGFBI, XIC, ZBED2, SGK1, BTG3, CD55, SYT1,
HERC6, MT1G, LAMC2, KYNU, MCL1, IFIH1, FABP5, ARHGEF3, CHAC1, CXCL10, NT5E, TPD52L1, ID3, FN1, CYP1B1, SAT1, DHRS2, S100A11, HMOX1, GADD45A, ZMAT3, TFPI2, OAS2, AIM2, FHL2,
LIMS1, MICAL2, IPO13, TSC22D1, MAL, RGS10, S100A10, DKK1, HSPH1, STEAP1, PHLDA1, MYO1C, MAP1LC3B, PMAIP1, KLK10, SERINC5, FABP4, CHIC2, ORMDL2, HDAC9, SGCE, REEP5, H2BC12, EGR2, SP110,
CRYBG1, MRPS16, ADIRF, CXCL2, TACSTD2, PRAME, BIK, EVI2A, PELI1, RTCA, CALCRL, IFIT3, TCTA, MT2A, STON1, CADM1, IFI16, ALDH5A1, MYO5A, ABHD4, SERPINB2, SLC25A46, ATP6V1C1, LCK, GIMAP6,
IL1B, STAT1, KRT5, SH3GLB1, NEU1, QPCT, CRYAB, CD59, MRPL18, SORL1, KLHL24, SERPINA1, SAMD9, IFI6, SPOCK1, PRSS23, GSTP1, SLC6A14, EGR1, IFI44L, BIRC3, PPP1R15A, OAS3, SLC18A1, TNFAIP3,
CNTN1, APOC1, BCAT1, IL1R2, ID1, PIK3IP1, ASS1, PTHLH, SLC12A2, BTK, KMO, CORO1C, SCUBE2, RPS27L, SLC31A2, CLEC2B, CAV1, MT1HL1, DNAJB1, SH3TC1, CXCL11, ARNT2, SSX1, PSAP, NCF2,
FXYD3, FXYD5, SLC1A1, LYPD1, EGFL6, RRAS2, GAS7, CD93, PSMB9, FOLR1, DGKA, ABLIM1, APOD, RHOB, CD3D, VAMP5, SPR, FOSB, ICOS, SC5D, MAGEA3, PARP12, KCTD12, PIP, MAP4K4,
MT1H, POLDIP2, SOCS2, SLC3A2, KLK5, RTP4, CNOT4, NUDT4, PLEKHM1, CCNA2, MFSD1, INHBB, YPEL5, CMAHP, KRT81, CLIC5, BAG3, ROBO1, ANXA2P2, SLC7A7, BTG2, KRT7, GARRE1, SWAP70, LPAR6,
MAGEA4, SERPINE1, TNFRSF10B, APOLD1, RAB9A, ELMO1, SPOCK2, TGFA, MYOF, HACD2, LPIN1, UBFD1, CYB5R1, ATOX1, CCDC6, CAV2, LMCD1, PEA15, ODC1, HECA, MX2, CD86, AREG
